# Diethylstilbestrol-280 mg/kg in Corn Oil-Rat-Liver-3d

Organism: Rattus norvegicus
Source: Enrichr library DrugMatrix
Set type: genes differentially expressed in rat or human cells and tissues after a compound
Resource: https://ntp.niehs.nih.gov/drugmatrix/

Up-regulated or higher (269):
Eef1b2 Pnpla2 Pccb Nnt Smad5 Ccng1 Cenpi Rps11 Hspa8 Rpl6 Rab29 Adtrp Akr7a3 Eif2s2 Vps51 Acaa1b Cited4 Mat1a Ace Lmcd1 Ap2b1 Smim14 Cd63 Akr1b15 Pgap6
Dao Trnt1 Adam10 Rab11a Ywhah Nit2 Pianp Arl5a Itih4 Mgat1 Hmga2 Cyp3a23-3a1 Armc10 Osbpl9 Rack1 Mobp Asic3 Vps33b Pck1 Rps17 Rps3a Fth1 Agt Mgat3 Cdo1
Gsta2 LOC679725 Sparc Foxa3 Akr1d1 Slc40a1 Ccdc47 Adgre5 S100g Auh Atp5mc3 Ppm1f Kdelr1 Pip5k1c Cyp2c6 Rai14 Tgm2 Npm1 Selenbp1 Bsg Adra1b Selenof Prdx2 Serpina3n Kcna2
Serp1 Acad8 Akr1a1 Fuca1 Cnn3 Aox1 Gpha2 Asgr2 Rps8 Glod5 Sec31a Ak3 Prdx4 Ugp2 Acox1 Insig2 Spon2 Eif4a1 Rps19 Hao2 Slc25a20 Nqo1 Rps15 Tnf Katnbl1
Uso1 Slc27a2 Adora3 Eif4ebp1 Rpl18 Pabir1 Pxmp4 Nsa2 Apoa1 Dpys Isyna1 Hadhb S100b Micos10 Rps6 Gars1 Prkar2a Rpl10a Abtb2 Pgam1 Inmt Tnfrsf9 Slc5a1 Pola2 Tmem147
Anxa5 Hprt1 Srm Slk Slc48a1 Rrp7a Gdi2 Ptgr1 Papss1 Trappc6a Rnf10 Tas1r2 Mphosph8 Ephx2 Degs1 Tpsb2 Arrdc2 Slc7a7 Eif3g Gmppa Cyp2u1 Ghdc Bzw1 Atp5mc2 Use1
Eif2s1 Cyb5a Spcs3 Zeb1 Ibsp Gstp1 Pold4 Ncln Acsl4 Sars1 Tmed2 Copb2 Spp2 Cavin3 Tmem41a Ptgis Adora1 Fkbp11 Sh2b1 Gphn Ugt2b15 Nptxr Ptpn7 Btf3 Prpsap2
Copa Hrk Dusp2 Hsd17b2 Cbs RGD1561181 Gda Ywhag Abcb11 Snw1 Tmt1a Chst10 Rpsa Rpl23 Perp Ldlr Selenow Nudt4 Tpt1 Naxd Ap2m1 Nedd8 Glyatl2 Herpud1 Cdc45
Gstm1 Cdc42 Reep6 Kmt2b S100a16 Mrps5 Fkbp1a Stat3 Ncoa3 Tceal9 Serpini2 Plau Creg1 Peli1 Clu Cc2d1b Serpina3m Pgrmc1 Akr1c14 Rbm25l1 C10h5orf15 Usp2 Rheb Pfkfb1 Cfi
Ddx1 Polr2i Mesd Tmem205 Klrb1f Lamp1 Adi1 Nr0b2 Jagn1 Fbxo9 Ccr5 Lage3 Capn9 Rexo2 Mgst1 Tmem176a Ifit3 P4hb Tsku RGD1564906 Bri3 Rpl10 Rps10 Sds Ube2b
Nrbp2 Psmb7 Canx Otc Hal Rps20 Orm1 Acp3 Adh1c Akap4 Ephx1 Pgls Asns Slc37a4 LOC680222 Klkb1 Fem1b C18h18orf32 Cmpk1

Down-regulated or lower (331):
Hmgcr Pgrmc2 Rcl1 Prph Nr1h3 Uqcrc2 Erp29 Hadh Cyp3a18 Tubb4b Shfl Ndufb8 Fmo1 Cox5a Psmb4 Ube2l6 Papss2 Stt3b Smpd1 Clpx F10 Atp5f1c Rpl35a Zfp36 Csad
Msmo1 Mrpl27 Pecr Igfbp3 Raly Fads1 Cyp2a2 Npc2 Acadl Bola1 Cyp2c22 Rpl12 Kmo Slc10a1 Ctdsp1 Slc25a25 Wbp2 Ddc Gnmt C9 Nit1 C4bpb Aldh3a2 Apoe Ccl6
Upb1 As3mt Depp1 Ebp Rab38 Grhpr Lypla1 Mbl1 Plg C3 Gch1 Slco1a1 Itih3 Abcc2 Slc2a2 Sigmar1 Mtarc2 Abcc6 Etfb Fabp1 Atp5mf Ndufa3 Psmd2 Nme2 Apoa5
Tmem256 Apoc1 Gamt Aldh6a1 Ndufb10 Gls2 Esd Cd74 Apoa2 Cp Atp5mc1 Crot Hspe1 Rpl39 Tyrobp Pah Acss2 Cpb2 Scarb1 Anapc11 Popdc2 Echdc1 Amacr Psmc2 Alad
Nsdhl Psme1 Nrep Timm8a1 C1s Bkgd Sumo3 Cyp1a2 Sod1 Ndufa5 Ppp1r3c Asgr1 Prodh2 Cdh1 Tmem14c Crem Ehhadh Mtarc1 Vdac3 Slc7a9 Ctsc Kynu Gprc5c Cyp7a1 Atf3
Gstt3 Fcna Cyp51 Tbca Pmpca Gck Snrnp25 Glul Grpel1 Yipf1 Cyp2c11 Il33 Adipor2 Wfdc2 LOC120101643 Psmb9 Serpina10 Serpina3c Ca3 Phb2 SULT1C1 Ung Carhsp1 Acadm Serpind1
Cth LOC100125365 Amfr Pttg1ip Psma5 Cyp4f6 Pts Slc22a1 Lhpp Gckr Nfe2l2 Sar1b Rdh11 Uqcrh Dhtkd1 Chka Oaf Ndufs2 Ldha Rida Ces1c Tsc22d1 Crat Cpt1a LOC302085
Cdc50a Nipsnap1 Rnase4 Psmg1 Acat1 Pon1 Col18a1 Cmbl Proc Rnaset2 Fgb Klf6 C2 Ppdpf Srd5a1 Gadd45a Stard10 Tars1 Fasn Fabp7 Ankrd13c Nr1h4 Abat Enpp3 Psma4
Rarres2 Ldhal1 Uqcc2 Idi1 Ang Pxmp2 Pdk4 Ndufv2 Pmvk Vtn Mgat4b Cyp2e1 Apcs Alas2 Eci3 Alb Slc22a7 Btg2 Tst Sult1e1 Plaat3 Exosc4 Pon2 Pdcd2 Samm50
Rpl32 Prelid1 Hsd17b6 Comt Ran Chdh LOC685548 Prdx1 HSD3B Psme2 Gsta3 Hrg Avpr1a Tmbim6 Hacl1 Dhrs3 Xpo7 Rdh7 Sult1a1 Tmem97 Fbp1 Ddhd1 Swi5 Isca2 Cxcl12
Rcbtb2 Sap18 Hp Acsl1 Lamtor4 Htra1 Mrpl15 Rbp1 H1f0 Pdia3 G6pc1 Ier2 Hacd2 C4bpa Acly Mdh2 Sc5d Baat C1qb Nop10 Immt Map2k5 Urah Pemt Arhgef19
Dgat2 Pnp C1qc Mpc1 RGD1565157 Atp5f1a Retsat Slc25a30 Nme3 Ppa1 Fh Hmgcs1 Osgin1 Mvd Tmem150a Cela1 Pgk1 Acta2 Ethe1 Ugdh Ahcy Gbe1 C1qa Nlgn2 Rnls
Slc6a13 Churc1 Prodh1 Aifm1 Rbis RT1-Da Hmgn1 Plpp3 Dynlt3 Atp1b1 Ndufb11 Zfp36l1 Lrp1 Pitpnb Lipc Sub1 Fads2 Acaa2 Pnrc1 Nt5e Vkorc1 Gc Fmo5 Acsl3 Hsd17b10
Ndufb7 Hnrnpm Tent2 RGD1565889 Fetub Cd302
